BA-02-RG00_1uM
Homo sapiens, Harmonizome dataset NIBR DRUG-seq U2OS MoA Box Gene Expression Profiles

Dose=1uM (Novartis)

Set type: drug perturbation
Association: gene-drug perturbation associations by differential expression of gene following drug perturbation
Measurement: gene expression by RNA-seq

Increased expression (4):
LGALS3BP, MANBAL, RPLP2, COX7C
